Gene list: Niclosamide (olamine)_HEC-1-A
Species: Homo sapiens
Database: Harmonizome dataset Tahoe Therapeutics Tahoe 100M Perturbation Atlas
Description: Niclosamide (olamine) perturbation in HEC-1-A cell line (Tahoe Therapeutics)
Set type: drug perturbation
Association: gene-drug perturbation associations by differential expression of gene following drug perturbation
Measurement: gene expression by RNA-seq

Increased expression (100):
GAPDH MYH9 PRELID2 FLNA ACTG1 GBE1 FLNB LAMB3 NDRG1 KDM3A MT2A TPT1 H1-0 AHNAK FTH1 ERRFI1 OGA PGK1 PLEC HELZ HSP90B1 CCND1 EEF2 ENO1 LDHA
DSG2 WDR45B TPM4 RPL12 RPLP0 ANXA2 ARL6IP1 DCBLD2 AHNAK2 KRT18 ZNF292 RABGEF1 YEATS2 UPP1 SBF2 SPTBN1 PTPRF ZC3HAV1 TNFRSF10B SPTAN1 CDCP1 PFKFB3 CALM2 GNPDA1 PLEKHB2
BZW1 KRT7 SFXN1 LOC112694756 POLR2A CREB5 EPN2 MINDY2 SFTPA2 BRWD3 HOOK2 AP2B1 ATP1B1 RSL1D1 RPL11 RPL13A ANKRD36 ITPR3 FTL ARFGEF3 MYL12A HDLBP EIF4A2 TNFRSF10D ARHGAP5
BNIP3L CAPN2 FHIP1A ERO1A MT1X KLF6 ANKRD12 LRRFIP1 DYNC1H1 RNMT ITGB1 PCLO ANLN DHRS3 PHF3 CANX RPL26 TBC1D9B BDP1 RPS24 ANKHD1 GCC2 HDAC3 NPM1 FBXL2

Decreased expression (100):
HSP90AA1, ALCAM, HSPH1, TMSB10, IGF2BP2, TXNRD1, SVIL, FXR1, HIVEP2, NFKBIA, NFKB1, PMEPA1, ELF3, ZBTB20, BICD1, ELOVL5, MSMO1, SLMAP, NEDD4L, IMMP2L, DNAJB1, RPS6, TUSC3, ZFP36L1, AGAP1,
PTMA, RHEX, DSCAML1, ACACA, LRBA, PABPC1, PCED1B, HSPD1, PTPRK, WAC, HNRNPU, DLC1, PKM, EGFR, HSPA4, TBL1XR1, HMGCS1, MACROD2, LRRFIP2, PTK2, WWOX, HERC4, PFN1, RAD51B, WWC1,
PARD3, FAT1, ASH1L, IARS1, RPL5, DLG1, SREBF2, QKI, HSP90AB1, PDIA3, ZNF638, ZFAND3, SETD5, ATG7, TNFAIP2, HSPA8, UTRN, UACA, INSIG1, PAPOLA, PPP1R15A, NAALADL2, IGFBP3, ECT2, HSPA9,
FOSL1, DNAJA1, MAP4, PDS5B, LAMA4, DPP4, ADAM9, HMGA2, USP34, PDIA6, IER3, POTEF, OSBPL10, CHORDC1, ZNF148, EPB41L2, CYP51A1, SRGAP1, TAPBP, CLDN4, TBC1D5, PPP2R2A, PICALM, FNDC3B, RPL23
